Experiment: PGR KO MOUSE GSE39920 CREEDSID GENE 3079 DOWN
Species: Mus musculus (genes given as human orthologs)
Database: ChEA3 benchmark signatures
Content: genes that go down after a single transcription factor is knocked out, knocked down or overexpressed (GEO study)

Genes (308):
ACOT1, ACOT7, ACSL4, ACSS1, ACTA1, ACTA2, ACTB, ACTC1, ACTG1, ACTG2, ADH5, ADIPOR2, AHCYL1, AHNAK, AMD1P2, ANK1, ANP32B, ANXA1, ANXA2, ANXA4, APOE, AQP2, ARGLU1, ARPC2, ATF4,
ATP1A1, ATP1B1, ATP6V0C, ATP6V0E2, ATP6V1A, ATP6V1B2, ATRAID, AZIN1, B2M, B4GALT1, BCAT1, BCL2L1, BRI3, BTF3, CALM1, CALM2, CALU, CAPRIN2, CAPZA2, CAVIN3, CCNG1, CCT7, CD14, CD47, CD74,
CD9, CD99, CDC42SE2, CDCA7, CDK2AP1, CDKN1C, CDO1, CITED2, CKB, CLCN5, CLDN3, CLIC4, CNDP2, CNN3, COL4A1, COMT, COPB2, CORO1C, COX5B, COX6A1, COX7C, CPE, CRIP1, CS, CTPS1,
CTSD, CYB5A, CYP26A1, CYSTM1, DCTN6, DDX39B, DEGS1, DES, DNAAF10, DNAJC8, DSTN, EIF1, EIF3D, EIF4A1, EIF4G3, ELOVL5, ENPP1, ERRFI1, ETNK1, ETS2, EZR, F2R, FERMT2, FKBP5, FOXO3,
FRMD6, FTH1, FURIN, FXYD1, FZD2, GALNT1, GARS1, GAS1, GATA2, GGCT, GGTA1P, GMFG, GOLPH3, GORASP2, GPC4, GPS1, GPX3, GSN, GSTM1, GSTM2, GSTM3, GSTO1, GTPBP4, GYS1, H1-0,
H3-3B, H3C11, HBEGF, HDC, HIF1A, HINT1, HNRNPL, HNRNPLL, HOPX, HOXA11, HSD11B2, HSP90AA1, HSPA1B, HSPA5, HSPB8, HSPE1, IGF1R, IHH, ILK, INMT, IRF6, ISG20, ITIH5, JUND, KCNK1,
KIF5B, KLF10, LAMP2, LEPROT, LGALSL, LIMS1, LMO7, LRP2, LRRC59, MARCHF6, MAT2A, MED22, MMUT, MRFAP1, MRPS7, MSRB1, MSX1, MT1A, MT2A, MTHFD2, MYD88, MYH11, MYL12A, MYL9, MYLK,
NARS1, NBL1, NDFIP1, NDRG1, NDRG2, NELFE, NF2, NFIL3, NFKBIA, NHP2, NOP10, NPL, NUCLEOLIN, OCIAD1, ODC1, PAM, PARN, PCBP1, PDK3, PDLIM1, PDLIM3, PDZK1IP1, PENK, PEX11A, PFKFB3,
PIGR, PIM3, PKDCC, PLA2G10, PLET1, PLPP3, PLSCR1, PMP22, PNKD, PNMT, POLR2L, POLR2M, POSTN, PPIA, PPL, PPP1CC, PPP3R1, PRDX6, PSMA2, PSMA6, PTGIS, PTK2B, RAMP1, RASD1, RBM15,
RBM3, RDX, RGS2, RHOB, RPL21, RPL5, RPL7, RPS19, RPS3, RPS6, RRS1, S100A6, SAT1, SDHB, SEC11A, SEC13, SEC23B, SEC61A1, SEPTIN9, SERINC3, SERP1, SFRP2, SGK1, SINHCAF, SLC12A2,
SLC25A11, SLC25A48, SLC29A1, SLC2A3, SLC35B1, SMOC1, SNRPB, SNRPD2, SOX17, SPARC, SPOCK2, SPSB1, SRM, SRSF2, SSR3, ST6GALNAC2, STIM1, STX12, STX18, SUN2, SURF4, TAF10, TAGLN, TFCP2L1, TIMM17A,
TIMP3, TIPARP, TLE1, TMED7, TMEM165, TMSB4X, TNFRSF21, TNPO1, TPM1, TSR1, TUBA1B, TUBA1C, TUBB2A, TWIST2, TXNIP, TXNRD3, UBAP2, UBB, UBC, UBQLN2, USP2, VCL, WBP1L, WDR1, WDR77,
WNT11, XPNPEP1, YBX3, YWHAB, YWHAZ, ZBTB16, ZDHHC3, ZFP36
